Organism: Homo sapiens
Source: Harmonizome dataset CMAP Signatures of Differentially Expressed Genes for Small Molecules
Set type: small molecule perturbation
Association: gene-small molecule associations by differential expression of gene following small molecule perturbation
Measurement: gene expression by microarray

Increased expression (99):
ABCD4, ACP3, ACSL5, ADCYAP1, ADGRL3, ADRA1A, ALDH1A2, ALOX15B, ASTN1, ATP2B4, BAIAP3, BBC3, BCAT1, BFSP1, BLZF1, BRF1, BTG2, CACNG4, CAPZB, CCL21, CD33, CDC14B, CDC42, CLDN9, CPB1,
CPEB3, CREBZF, CXCR3, CYP1A1, CYP2A7, CYP2C9, CYTH1, DOK1, DPF1, EGFL7, ENPP2, EPHB2, FGF22, FLJ22184, FSCN3, FUBP1, GATM, GRB7, GRTP1, GYPB, HEATR6, HECW1, ID4, IDS, ING4,
KIAA1654, KIR2DL3, KLK3, LAMA2, LRRN2, LTB4R, MAPK8IP1, MEOX1, MLN, MMP17, MPPE1, MRC2, MXD4, NAB2, NF1, NLRP3, NPPA, NRP2, PCDH9, PDE10A, PDE4C, PML, PNMA3, PRB1, PTPN1,
RNF208, SDS, SERHL2, SERPINB13, SLC6A20, SMAD6, STAT3, SULT1A2, SYT11, TBC1D1, TBC1D22B, TBX21, TLE4, TRIM10, TTLL1, TUBA3C, TULP2, UBOX5, UTP14A, ZIC3, ZNF117, ZNF235, ZNF280A, ZNF3

Decreased expression (98):
- ARID3A (AT-rich interaction domain 3A)
- RAC3 (Rac family small GTPase 3)
- GTF2H2B (general transcription factor IIH subunit 2B (pseudogene))
- SENP7 (SUMO specific peptidase 7)
- MCOLN3 (mucolipin TRP cation channel 3)
- VNN1 (vanin 1)
- SLC39A7 (solute carrier family 39 member 7)
- STX1A (syntaxin 1A)
- RFX2 (regulatory factor X2)
- R3HCC1L (R3H domain and coiled-coil containing 1 like)
- PALM (paralemmin)
- RANBP17 (RAN binding protein 17)
- H2AC13 (H2A clustered histone 13)
- MMP2 (matrix metallopeptidase 2)
- STXBP5L (syntaxin binding protein 5L)
- CA11 (carbonic anhydrase 11 (inactive))
- LYL1 (LYL1 basic helix-loop-helix family member)
- OVOL1 (ovo like transcriptional repressor 1)
- TRAPPC14 (trafficking protein particle complex subunit 14)
- APBB1 (amyloid beta precursor protein binding family B member 1)
- ECM1 (extracellular matrix protein 1)
- ZNF528 (zinc finger protein 528)
- KRT37 (keratin 37)
- IL17RB (interleukin 17 receptor B)
- SLC6A9 (solute carrier family 6 member 9)
- LINC00472 (long independently transcribed non-coding RNA 472)
- H3C7 (H3 clustered histone 7)
- SLC22A14 (solute carrier family 22 member 14)
- IPO8 (importin 8)
- IDI2-AS1 (IDI2 antisense RNA 1)
- OGDHL (oxoglutarate dehydrogenase L)
- PLCG2 (phospholipase C gamma 2)
- NELL2 (neural EGFL like 2)
- LRP5L (LDL receptor related protein 5 like (pseudogene))
- ZNF334 (zinc finger protein 334)
- YY2 (YY2 transcription factor)
- FBXO31 (F-box protein 31)
- CIDEC (cell death inducing DFFA like effector c)
- RPGRIP1L (RPGRIP1 like)
- MAGEF1 (MAGE family member F1)
- NOL12 (nucleolar protein 12)
- LNPEP (leucyl and cystinyl aminopeptidase)
- TRPV6 (transient receptor potential cation channel subfamily V member 6)
- PSTPIP2 (proline-serine-threonine phosphatase interacting protein 2)
- ZNF141 (zinc finger protein 141)
- TAB1 (TGF-beta activated kinase 1 (MAP3K7) binding protein 1)
- ADGRL2 (adhesion G protein-coupled receptor L2)
- SAYSD1 (SAYSVFN motif domain containing 1)
- SUV39H2 (SUV39H2 histone lysine methyltransferase)
- MRPL41 (mitochondrial ribosomal protein L41)
- MBL1P (mannose binding lectin 1, pseudogene)
- ZNF140 (zinc finger protein 140)
- NGF (nerve growth factor)
- BIRC7 (baculoviral IAP repeat containing 7)
- CACNG1 (calcium voltage-gated channel auxiliary subunit gamma 1)
- ZNF76 (zinc finger protein 76)
- PLCD1 (phospholipase C delta 1)
- PRR15L (proline rich 15 like)
- RPL10L (ribosomal protein L10 like)
- XYLT2 (xylosyltransferase 2)
- PCOTH (prostate and testis expressed opposite C1QTNF9B and MIPEP)
- SH3TC1 (SH3 domain and tetratricopeptide repeats 1)
- CYTH3 (cytohesin 3)
- CACNA2D2 (calcium voltage-gated channel auxiliary subunit alpha2delta 2)
- PRR14L (proline rich 14 like)
- CSRNP3 (cysteine and serine rich nuclear protein 3)
- ZNF702P (zinc finger protein 702, pseudogene)
- A1CF (APOBEC1 complementation factor)
- CDH7 (cadherin 7)
- B3GNT4 (UDP-GlcNAc:betaGal beta-1,3-N-acetylglucosaminyltransferase 4)
- GALT (galactose-1-phosphate uridylyltransferase)
- DCAF4 (DDB1 and CUL4 associated factor 4)
- GREM1 (gremlin 1, DAN family BMP antagonist)
- TXK (TXK tyrosine kinase)
- GTF2I (general transcription factor IIi)
- ZNF480 (zinc finger protein 480)
- KDM5C (lysine demethylase 5C)
- SCUBE3 (signal peptide, CUB domain and EGF like domain containing 3)
- ABCG2 (ATP binding cassette subfamily G member 2 (JR blood group))
- HHAT (hedgehog acyltransferase)
- SERGEF (secretion regulating guanine nucleotide exchange factor)
- ZNF492 (zinc finger protein 492)
- FGL1 (fibrinogen like 1)
- ZBED8 (zinc finger BED-type containing 8)
- KCTD15 (potassium channel tetramerization domain containing 15)
- PADI1 (peptidyl arginine deiminase 1)
- CBX8 (chromobox 8)
- DPF3 (double PHD fingers 3)
- AKAP5 (A-kinase anchoring protein 5)
- ODAD2 (outer dynein arm docking complex subunit 2)
- CPA4 (carboxypeptidase A4)
- VASP (vasodilator stimulated phosphoprotein)
- RAB3IL1 (RAB3A interacting protein like 1)
- FLVCR2 (FLVCR choline and putative heme transporter 2)
- ANKFY1 (ankyrin repeat and FYVE domain containing 1)
- DEPTOR (DEP domain containing MTOR interacting protein)
- LY86 (lymphocyte antigen 86)
- ATAD5 (ATPase family AAA domain containing 5)

Set: proglumide-3780
